Organism: Homo sapiens
Source: Enrichr library Disease Perturbations from GEO
Set type: genes differentially expressed in disease samples or models against controls
Resource: http://www.ncbi.nlm.nih.gov/geo/

Up-regulated or higher (263):
AKAP8, GJD4, METTL25, PGLS, HTR1F, ARNT2, LINC01144, CASKIN1, COPRS, TTTY3, DYNLL1, ADGRE1, ZNF362, LRIG3, EPHA5, PPP3CC, LINC00901, ASB9, SPNS3, CEACAM6, ARL17A, MTMR10, ENDOU, AFF4, AGO3,
PRSS35, SMCO3, IL2RB, TRMT61B, NSUN4, TNNI3, PI3, MCM5, ABI1, MFAP5, FAM199X, OR9A4, CADM4, PIK3C2A, GNG4, HES3, CRYBA4, SPEN, SNORD4A, PPCS, OR8B12, OR1L8, SNORD108, TM4SF5, PLCB3,
P4HB, STRADB, TMEM60, ZFAND2A, ZNF319, RAB9BP1, TEAD3, FOXL1, OSBPL10, VEGFD, ZC3H8, ZNF212, SPIRE2, ZC3H6, GORASP1, PRAMEF9, ZNF827, STOX2, GABRR3, UBE3C, DLGAP2, ADGRE3, GPR137, DOK2, HCK,
EN2, CRB2, TTTY7, SMIM3, GTF2A1L, LINGO1, ACAD9, FAM133A, SRMS, MX1, ODAD2, LRRC58, B3GAT2, FOXL2NB, CASP14, LRRC39, ZP1, SNIP1, PVT1, KAT2A, NEDD4L, MAP1S, PTGES3L-AARSD1, AHR, LOC100287837,
GDF5, ZBED3, CYC1, KLLN, CINP, DMRTB1, DLX2, MID2, RNF208, TIPIN, ZNF831, PCGF5, ZBTB3, ZNF177, DLD, RBM15B, SLC48A1, SIK3, TMEM192, NUDT2, CLK4, ZNF552, UFSP1, OR2J2, DCD,
CTSV, MREG, CGNL1, SWT1, NKX6-1, PCDHGA4, TMEM225, C8orf44, SOSTDC1, SLFN13, PCDHB5, CYP26B1, SERPINC1, SCAF8, UGGT2, LRATD1, LOC392196, CCDC117, TAMALIN, SERPINA12, SPRN, ZNF442, LRRC10, C7orf25, VGF,
GNG5, MAF1, BTNL9, C2orf76, CACNG8, MIS12, PRR7, LGR5, SV2C, PADI3, APBA3, NMI, SNAI3, LINC00626, ZCCHC14, SEC11C, S1PR1, GBP5, KGD4, TMOD4, SSR3, LYPD8, ACP4, LINC01210, ZNF648,
HLA-G, GAL3ST4, IK, TAAR9, RNASEK, SETD4, IFNAR1, SNORA25, TIMM17A, RPS19BP1, EFCC1, PGS1, PNISR, ARHGDIB, TRMT9B, B4GALT3, OBP2B, UBR4, TRIM58, EIF3L, IL22RA1, AADAC, S100A8, HEATR9, MOSPD3,
FGFR1, TMEM47, LOC100288893, KCNE1, SLC26A3, SNAPC5, SPDYE2, CXorf58, SOHLH1, PHF21A, VPS45, SV2B, TGOLN2, ZBTB48, ANGPTL6, PLEKHA6, LIN28A, TBC1D10A, MSANTD4, IPMK, FAHD2A, PCSK9, CLLU1-AS1, CUL2, C7,
SLC34A1, SLITRK6, FZD8, OR51A2, MS4A10, OR2T3, GOLGA5, RAB11B, ZNF354B, PFDN4, CORO6, ZBTB21, FNTB, KIFC2, NCF1B, TTLL12, TIGD2, H2AC20, FBXL15, RUSC1-AS1, BAG1, PNMA2, BACH2, TMED6, NUTF2,
OXA1L, PDE2A, PPAT, STIP1, ZNF233, GPRC5D, DGLUCY, MRGPRF, STRAP, NOSIP, LAMB4, OR6A2, RELCH

Down-regulated or lower (337):
ABCB8 ACOT2 ACTL7B ADAM18 ADAMTS19 AGAP7P AIF1L AKT1S1 ALPP AMBRA1 ANKRD13C ANKRD23 ANKRD55 ANP32AP1 ANP32B ANXA10 AP4M1 APOA4 ATP6AP1L ATP8B4 AVL9 BANF1 BARX1 BASP1 BEX5
BLTP2 BPIFB6 BRCC3 BRD8 BRINP3 BTC BTN2A1 BTNL8 C5orf46 CACNA2D3 CANX CARD8 CARM1 CARTPT CCDC169 CCDC172 CCDC185 CCDC77 CCL22 CD164L2 CDH9 CDK19 CENPF CEP170B CFAP43
CFAP47 CFHR1 CLN5 CNNM3 CNTNAP1 COL13A1 COL6A4P1 COL9A2 COMTD1 COXFA4L2 CPT1C CRYBA1 CRYZL1 CSNK2A2 CTF1 CYP2J2 CYP7A1 DARS1 DCAF8L2 DCUN1D3 DEFB136 DENND6A DNAAF6 DNLZ DOCK4
DOHH DOK3 DPEP1 DRAXIN DRC2 DSPP DUSP21 DUSP3 E2F3 EGFL8 EIF3D ELOVL7 ENKD1 ENTPD5 EPS15L1 ERICH6B ETHE1 ETV7 EVC EXD2 FAM156A FAM219A FAM227B FBXL20 FBXO22-AS1
FBXW9 FCRL6 FEZ2 FGD6 FHOD1 FKBP6 FLJ16779 FLYWCH2 FMO1 FOXA3 GDF3 GFOD1 GGNBP2 GHRHR GIT1 GNG10 GNS GOLGA1 GOLGA6D GPR153 H1-0 H1-8 H2AB2 HAUS8 HCN1
HEATR4 HERC2 HES6 HGS HOXA10 HOXA13 HOXA4 HOXD3 IDE IFNE INPP5B IPO4 IQCC ISG20 ITGA10 ITGB1BP1 ITGB3 JAG1 JAZF1 KAAG1 KATNBL1 KLHDC3 KLHL34 KLHL9 KRT72
KRT82 KYNU LDLRAD2 LHX4 LILRA2 LINC00691 LLGL1 LOC100506136 LOC101929034 LRFN3 LRRC55 LSM2 LY6G6F LY86 MAGEF1 MAGOHB MAN1A1 MARCHF10 MCL1 MCM9 MED17 MESP1 MKRN2 MPC2 MSTN
MTCH2 MTMR6 MYCBP MYO1D NABP2 NADK2 NAPSA NAT1 NCOA5 NCOR1 NFKBIA NOL4L NR2F6 NSMAF NXNL1 OR10A4 OR10AD1 OR2A7 OR2H1 OR4C13 OR4C46 OR51E2 OR52E4 OR6C4 OR8K1
P2RX6 P3H3 PA2G4 PACSIN2 PER3 PIGK PIP PIP4K2C PKN3 PLCG1 PLEKHA8 PNP PNPO POLG2 POTEC PPIAL4C PPP1R10 PPP1R12C PPP1R15A PREP PRM3 PRSS2 PTCD3 PXDN QARS
RAPGEFL1 RBIS RBM23 RCN1 REST REXO4 RMDN3 RMND5A RNA28S5 RND1 RNF113B RNF170 RNF222 RPE65 RRP7BP RSL1D1 SCGB1B2P SCML4 SCN4B SCO2 SCUBE2 SERPINB4 SGTA SIGLEC15 SIRT4
SIT1 SIX3 SKA1 SLC19A4P SLC22A8 SLC25A44 SLC35D2 SLC4A9 SLC52A1 SLC6A5 SLC7A10 SLCO4C1 SMU1 SMYD4 SNAPC2 SNHG3 SNORA62 SNORA66 SNORD21 SOCS4 SPARC SPATA6 SPATS1 SPATS2L SPRING1
SRARP SRBD1 SRD5A2 TACC3 TAFA1 TBCD TBXA2R TCF3 TCFL5 TCHHL1 TCP11L2 TFAP4 TIMM50 TLK1 TMED2 TMEM115 TMEM143 TMEM14A TMEM252 TNFSF8 TNIP2 TREML1 TRIM15 TSACC TSEN15
TSFM TSPAN18 TSSK2 TTC7A TTTY4C TUBGCP3 TWF1 TXNDC11 TYROBP UBTD1 UGT1A9 UGT2B7 UPF1 UPK3A VAX2 WDR3 WDR82 XPA YPEL3 ZBTB14 ZC3H15 ZDHHC24 ZFP36 ZMYND12 ZNF230
ZNF257 ZNF281 ZNF404 ZNF462 ZNF507 ZNF575 ZNF581 ZNF584 ZNF791 ZNRF2P1 ZSCAN18 ZSCAN29

Set: abdominal aortic aneurysm DOID-7693 human GSE47472 sample 1011
Study: GSE47472
